# CPC006 A375 24H-tl hras26 brd-k01877528-10.0

Organism: Homo sapiens
Source: Enrichr library LINCS L1000 Chem Pert
Set type: genes differentially expressed after treatment with a drug or compound
Resource: https://clue.io/

Up-regulated or higher (235):
AASS, ABR, ACD, ACTL7A, ADCY9, AFF1, AKAP13, ALDH3A2, ALG12, ANK1, ANP32E, APMAP, APOE, APOOL, ARG1, ARHGAP19, ASAP2, ATP1B1, ATP2A3, ATXN2L, BRD3OS, BTF3P11, CALU, CAPG, CAPN10,
CBLL1, CCND1, CEP76, CHAC1, CLCNKB, CLEC1B, CLIP1, CMAS, COPS7B, COPS8, CPD, CPSF4, CRK, CTBP2, CXCR5, CYP2E1, DCAF11, DDX28, DDX31, DECR2, DICER1, DNASE1L2, DNMT1, DTL, DTNA,
DTX2, ENDOU, ERG, ERO1A, ETS1, FBXO7, FOXC2, GFI1, GFUS, GMFB, GRB7, GUF1, H2BC8, HACL2, HAVCR1, HFE, HHLA1, HLA-DRA, HMGA2, HSPA1L, HSPG2, HSPH1, HUNK, HUS1, IBTK,
ID4, IDH3B, IDUA, IER3IP1, IFNGR1, IFNW1, IGHM, IKZF4, IL16, INF2, INTS9, IPO7, IPPK, IQCC, IQGAP1, IQSEC3, ITGA8, ITGB1BP1, ITIH4, ITPK1, ITPR1, JMJD7, KAT8, KCNA3, KCND3,
KCNJ16, KCNK5, KCNMA1, KDM4A, KIAA0894, KIF20B, KIF22, KLHL26, KRT5, L1CAM, LAMB4, LAMP2, LIN7A, LMX1B, LOC145678, LOX, LOXL2, MAB21L1, MACO1, MAP4K1, MAP7, MAPK1IP1L, MAPRE3, MARF1, MARS1,
MLEC, MPP3, MPZL1, MRFAP1L1, MRM1, MTCL1, MTMR1, MYCBP2, NASP, NAV2, NCR1, NEMP1, NEU2, NOX1, NOX4, NPAS1, NPM1, NPR2, NPRL3, NR0B1, NR0B2, NR3C1, NR4A3, NRTN, NSUN6,
OGFRL1, OGT, OPRM1, OPRPN, OR10J1, PADI3, PARD3, PAX4, PCBD1, PCDHB17P, PCNA, PGAM1, PGGT1B, PID1, PIGF, PIGV, PLCE1, PNP, POLR2E, POLR2I, PPIA, PPP1R14B, PPP3R1, PRDX3, PRNP,
PROM1, PRPH, PRR14, PSORS1C2, PTK2B, PTMA, PTPRC, QKI, RASGRP2, RELB, RENBP, RFC5, RGS9, RNF19B, RPS6KB1, RRAGA, RTN3, SEC63, SFRP1, SMPD1, SPSB3, SUB1, SULT1E1, SYT12, SYTL2,
TALDO1, TANC2, TAX1BP1, TBC1D1, TBX10, TCF21, TCF3, TCP10L, TCTN1, TFAP2A, TFCP2, THY1, TIMP3, TJAP1, TLE4, TM4SF1, TM9SF1, TMPRSS3, TRAM2, TSKU, TXNRD1, UBAP2L, UBQLN2, UGCG, WASHC3,
WASHC4, YIPF1, YME1L1, ZNF148, ZNF329, ZNF407, ZNF492, ZNF83, ZWILCH, ZWINT

Down-regulated or lower (157):
ABCD1, ABCF3, ABHD2, ABLIM1, ACRV1, ACSBG1, ACYP2, ADAMTS2, ADCY2, ADGRB3, ADO, ALAD, AMBN, AP4E1, APPBP2, AQP1, ARF1, ARHGAP25, ARID1A, ARL1, ASAP3, ASB1, ATF7IP, ATP5MJ, ATP6V1D,
ATXN7L1, BABAM2, BCAT1, BLNK, BLOC1S1, BMP1, BNC1, BTC, C2CD2, CALM1, CALR, CAPNS1, CAPRIN1, CAPRIN2, CASP6, CCL13, CD6, CD69, CD84, CD86, CDK10, CDKL5, CDKN2D, CEP57, CEP83,
CFLAR, CHI3L1, CIAO1, CIAO3, CIB2, CLMN, COL10A1, COL1A1, COL4A6, CPNE6, CPS1, CPS1-IT1, CPSF7, CREBBP, CRYBB2P1, CSNK2A1, CSPG4, CSTF1, CXCL12, CYP19A1, CYP1A1, CYP2D6, DAXX, DEPDC5, DLD,
DLK2, DYNLL1, EBP, ECEL1, ECM1, EEF1D, EIF3M, EIF4E2, EPB41L1, ESS2, EVA1B, FAHD2A, FAM114A2, FAM13A, FAM3A, FBXW4P1, FERMT2, FGFR1, FH, FXYD5, GATA4, GCAT, GFI1B, GMIP, GNAS,
GPATCH8, GRIN1, GYG2, H2BC5, HADHB, HCN2, HESX1, HFE, HMGCS1, HPRT1, HS3ST1, IDH2, IFRD2, IFT38, INPP1, IPO13, ITGAE, KCNN2, KDSR, KIFBP, LINC00574, LSR, MAPKAPK5, NDUFS3, NENF,
NIBAN1, NPRL3, NR1I2, NTRK2, OXCT1, PEBP1, PIP4K2B, PLEKHM1, PPIG, PPP1R17, PRKACA, PSME2, PTK2, PTPN1, RAB11FIP2, RC3H2, REX1BD, RPL23AP7, SACK1E, SESN1, SKP1, SMARCA4, SPDEF, SRC, STAT5B,
TIMM17B, TNFRSF4, TOR1A, TSPOAP1, YJU2, ZC2HC1C, ZNF451
